SLC38A10
Homo sapiens, CM4AI KOLF21J CRISPRi Gene Perturbation Atlas, Harmonizome

Up-regulated genes (220):
C17orf107, ZNF860, IBSP, TEX101, CXCL17, SORBS3, IL21R, APOBEC3G, CCDC68, CRTAM, RAET1E, KLK7, ACTR3C, AIPL1, PPP1R14B, RAPSN, OXT, POTEJ, OR52E4, ANKRD13C, OR5B2, GDF6, SLC31A2, PCDHB6, ANKRD30BL,
NDST4, NPIPA8, DDX43, CCNI2, DEFB131B, LTF, SEL1L2, PCK2, PEAK3, LASP1, CPED1, RSPH10B, KRT17, ZNF436, MON1B, ANKRD2, NRGN, TSHZ1, KLC1, UBA3, MAB21L2, CIMIP2C, PRKG2, LOC124903233, SLC22A25,
DIO1, PDC, H2BK1, SKIC2, PKD1, SNTN, CHRFAM7A, BLNK, PRR29, TMPRSS5, TMEM14A, TMEM259, GPR85, PMFBP1, TECRL, CCN6, TOPAZ1, SNPH, LRRC43, CDC73, EBLN1, TMEM238L, NR3C2, PMP2, AGXT2,
SCAMP2, LCAT, ENDOU, PRSS2, SERPINB10, FXYD2, ZNF705B, PSD4, IRX1, COL4A1, MSMP, CCDC17, MPIG6B, HBG1, SLC36A3, ACBD4, ISG20L2, RCL1, MBOAT4, PPP1R27, FAM3D, SCIMP, TMEM151A, SEC31A, EMP1,
NOTO, LIPJ, SLC11A1, OLFM4, BIRC3, IRX4, SDC1, HSPA1L, DLX4, RBFOX2, PLEKHG7, RGPD1, SSTR1, CELF6, CFAP65, CHML, ANO3, NLRP3, RHCG, PRCD, VIPAS39, KCNA6, PAX2, GUCY2F, FNDC1,
STK31, AGAP2, IZUMO1R, DENND1A, TIGD3, CMYA5, FNDC9, SAA1, TUBB1, CTDSPL2, SOAT2, KIAA2012, GPD1, NMT2, CATIP, LARS2, S1PR5, NTRK2, SLA, OLFML2A, SMPD2, EHD1, FYN, GJB1, RYK,
SMIM17, PTPN18, EMD, AVP, DNAJB7, C1orf141, TFE3, RAB10, EFCAB9, LANCL3, SCGB3A1, HBZ, TNMD, GSTT2, RAB33A, C20orf204, EXOC5, PLIN3, BDKRB2, TNFSF8, CPHXL, PCDHGA2, KLK11, CADM3, ZNF888,
RABL3, LORICRIN, TAS2R46, ACTL8, PTPN20, DPRX, C9orf57, PVRIG, PRSS57, ISYNA1, SF3A2, FAM222A, GCSH, SCN10A, PTCRA, KCNN4, SENP1, LCN9, CHAT, GPR132, CNBD1, MAGEB17, USP15, CTSF, LRRC32,
KYNU, ETNPPL, ASCL1, PCDHA6, ABCA10, IGFBP1, C3AR1, CPXM1, NT5C1A, PRTN3, MORC1, SPMIP8, IMPG1, RBM10, LOXL4, VWA3B, ARHGAP21, CCDC25, KDM4B, PDGFRB
